# CRCGN016_MCF10A.WT.HP_24H:D23

Organism: Homo sapiens
Source: Harmonizome dataset Carcinogenome Chemical Perturbation Carcinogenicity Signatures
Set type: small molecule perturbation
Association: gene-small molecule perturbation associations by differential expression of gene following small molecule perturbation
Measurement: gene expression by L1000 assay

picloram, technical grade 34.1 um perturbation at 24 h in MCF10A.WT.HP (Carcinogenome)

Increased expression (10):
KIF5C CEBPD DHRS2 RPP38 IGHMBP2 TCFL5 PLSCR3 SATB1 RFX5 GNA15

Decreased expression (24):
TRAPPC3 CHMP4B KIF20A ITGAE MRPS15 BPHL RPS6KA1 NCBP3 P2RX5 BASP1 ACAA1 MAP4K4 PRSS21 KDM3A SERPINE1 OSBPL10 HSPA1A DNAJC7 ZMYM4 AGO1 RFXANK ADM IFT20 C1QBP
